# CCR3

Organism: Homo sapiens
Source: Harmonizome dataset LINCS L1000 CMAP CRISPR Knockout Consensus Signatures
Set type: gene perturbation
Association: gene-gene associations by differential expression of gene A following perturbation of gene B
Measurement: gene expression by L1000 assay

chemokine (C-C motif) receptor 3. The protein encoded by this gene is a receptor for C-C type chemokines. It belongs to family 1 of the G protein-coupled receptors. This receptor binds and responds to a variety of chemokines, including eotaxin (CCL11), eotaxin-3 (CCL26), MCP-3 (CCL7), MCP-4 (CCL13), and RANTES (CCL5). It is highly expressed in eosinophils and basophils, and is also detected in TH1 and TH2 cells, as well as in airway epithelial cells. This receptor may contribute to the accumulation and activation of eosinophils and other inflammatory cells in the allergic airway. It is also known to be an entry co-receptor for HIV-1. This gene and seven other chemokine receptor genes form a chemokine receptor gene cluster on the chromosomal region 3p21. Alternatively spliced transcript variants have been described. [provided by RefSeq, Sep 2009] (NCBI Entrez Gene Database, 1232)

Increased expression (250):
TIMM22, MYBPC1, HSPB1, TNNC1, AQP3, MVP, TNNT1, HSPA1A, IL32, CRYAB, SERPINB2, STXBP2, TNNC2, ACTA1, KLHL41, CKM, ANXA3, COG7, TTN, PAN2, MYL2, TNFSF10, SLN, STATH, SLC1A1,
ATP6V1D, SVIL, PRSS21, TRIM16, MYL1, EGR1, MYH2, SPRED2, CRISPLD2, CXCL8, TFF1, KCNJ15, KRT7, CSGALNACT1, FOSL2, SERPINB1, POLDIP2, RCAN1, HOMER1, PDZK1IP1, PODXL, CSRP3, LGALS3BP, DKK1, PI3,
ALDH3B1, CXCL5, LBH, KYNU, KRT14, NEBL, KLK11, QPRT, COQ8A, ZYX, TPM3, MYOT, TCN1, TNNI1, TNFRSF10B, S100A7, NFKBIA, TSPAN8, ATP2A1, MSRB2, MB, BCL3, FOLR1, ACTA2, RNASET2,
TFPI, KRT13, TBC1D4, ETFB, CYP1A1, SLC6A14, CDKN1A, OXTR, CYP1B1, FBXO11, ABCC3, ZNF185, TPM4, CLTB, CARMIL1, RHCG, GSTP1, PENK, TWF2, ALOX5AP, CD55, FABP7, MAL, GMDS, LY6D,
RSL1D1, PKIA, RAB11FIP1, TNFRSF12A, NEU1, TNNI2, JUNB, RNPS1, BCAT1, CTSB, RFC2, NRCAM, CRNN, MYL11, TM4SF1, SPRR3, HS2ST1, ASXL2, MARCKSL1, ACTN2, C1S, SCEL, IL1RAP, AFTPH, MX2,
ZMAT3, EEIG1, HSPH1, FLNA, TMED3, NEDD9, ACAA1, WWC1, ARHGEF3, UPK1B, TUBB2B, KRT16, ALOX5, PPM1H, SERPINH1, DSP, WASHC4, MYOZ2, CLIC3, SLC15A2, MT1X, ATP6V0E1, ENO3, ABLIM1, IL6ST,
PLIN3, CYBA, AKAP8, TMPRSS4, ZNF91, CRCT1, CRIP1, DHRS2, BABAM2, LYZ, CERS6, LOXL1, TUFT1, SYNGR2, TCAP, SPRR2B, JPT1, TMEM45A, RRAGD, OXA1L, APPBP2, SMPX, OAZ1, MKNK2, ADAM12,
HERPUD1, FXYD3, RTN2, BCL2A1, OLFML3, PEBP1, P3H2, RNF114, SNHG32, PAPPA, BASP1, MED6, R3HDM2, RPL36, TRIM29, SLC18A1, SERINC3, SPATA20, GDI2, IER2, ANKRD13C-DT, MAGEA12, NIP7, BAALC, MYBPC2,
SLC67A1, CAPNS1, PLAUR, HSPE1, CCN2, GPD1L, ABHD11, ISG20, CEACAM6, DEFB1, MUC5AC, DRC9, MYO1C, PSCA, CXCL13, ACSF2, TNFAIP3, HSPB8, TNIP1, SLC2A10, KDELR3, MYH7, ADAMTS1, FPGS, EEF1A2,
GFPT2, CHMP7, RRS1, ODAM, FOXG1, ADGRE5, SHCBP1, ANAPC13, IRF7, SYNGR3, IGBP1, PIK3CB, RBMS1, ATP2B1, CALB1, PRMT1, DNAJB2, CYP11A1, OPHN1, ZDHHC7, ARAP2, CDR2, SLC39A14, TBX2, ACTMAP

Decreased expression (248):
MAP7 CDC20 BMP4 FIS1 ADH1B RGS5 FRZB RNASE1 TPSAB1 ASPN RTN1 CLC UGT2B17 NCAM1 GREM1 RCAN2 FABP4 A2M FEZ1 GET1 MYH11 FASN PCK1 PLN SNAI2
OLFM4 ENPP4 LPAR1 CXCL10 CILP CLCA1 FGL2 PRKACB CPA3 JCHAIN PTGIS ADIRF ACAT2 CCND2 H1-2 MYO1D TOX3 ZG16 RAPGEF5 ITGA8 TMEM47 SDC2 NUSAP1 GNAS RRAGA
ADGRF5 RUFY3 CPB1 GAL SLC26A2 CD9 RAPSN HMGB3 COL4A5 ADH1C CTSK TMSB15A PID1 JAG1 ARHGAP29 NMU SERPINA6 GGH PON3 TMEM158 MAOA PDGFD CPE KCND3 ARNT2
PLA2G7 AQP1 ZNF22 ECM2 TPRKB DAAM2 NDUFB6 DCLK1 PTGDR GUCY1A1 HOXB2 PRDX2 NID2 C6 MS4A12 SKP2 DEFA4 ALDH1A1 H2AX PTPRD HLA-DQA1 FOXM1 PEA15 SPON1 GNA11
AMIGO2 ETNK1 NEK2 FAM3C CA2 HOPX C4BPA VAMP1 ABCA8 ADAMDEC1 ZBTB20 APOD DYNLL1 JAM3 CLDND1 AKR1B1 MPC2 MUC2 MYBL1 TENT5C HMGB2 ST18 SFRP4 ELOVL5 CALD1
STAT3 ALDH3A2 CLEC2B SHB TSPAN5 NID1 FN1 OIP5 PCP4 CAV1 MCM7 GRIA2 MICAL2 SH3BGRL DMTF1 PPP3CA ISYNA1 GEM ST6GAL1 HYOU1 CENPU NDC80 CYP39A1 PDGFRL CARTPT
CACNA2D2 KLRB1 RFC5 LEFTY1 LDOC1 COL4A6 SORBS2 CFH DPYSL3 PDGFRA DPM3 CDO1 PLPP1 FABP1 KLF13 AEBP1 NOTCH2 CAMP ADO GCG METRN CKS1B SLC26A3 IGF1 HAUS3
EPS8 CXCL11 GUCA2A WDR7 HOXD1 HMGB1 ACAT1 AZGP1 CD36 LEF1 GINS1 SCGN AXL CISH PHACTR2 SC5D BEX1 UGT2B15 AQP8 RASL12 AGAP1 ZNF395 CLEC3B CCR2 CNTNAP2
AKT3 PSMC3 APMAP AKR7A3 IFT74 TBC1D9B TBC1D12 ST14 PNN ITGA4 CASP1 EI24 PPA2 CD302 CHN2 CD200 COL8A2 CCL8 ITGB3BP MGP TTLL7 PLPPR1 MPZL2 CD48 RNF130
TSPAN7 PSMA2 IDO1 SPINK1 KIAA0930 PLIN1 SCG5 SERPINF1 PLAAT3 THBS2 NT5E LRRC49 ADCY1 LYN THBS1 CTBP2 TEX30 HADHA RAD23B ANKRD10 SERPINA1 CP ILF2

Link: https://ncbi.nlm.nih.gov/gene/1232
